Genome-Wide Phf13 Wildtype Testes GSE78917 1
Mus musculus, Enrichr library RNAseq Automatic GEO Signatures Mouse

Study: GSE78917
Set type: genes differentially expressed between conditions of a GEO RNA-seq study

Up-regulated or higher (250):
Gas1, Ube2g1, Hgsnat, Gm21663, C1ra, Gsta4, Cypt2, Sulf2, Mpc1l, Pgrmc1, Fxyd6, Zfp978, Gm18734, Ppdpf, Tshz2, Fam3c, Vsig1, Pramel3e, Basp1, Septin9, Igf1, Myoz2, 1700084M14Rik, Il22, Gripap1,
Fam236e, Cgn, Gm14571, Gm21769, Prdx4, Nlrp4a, Kank1, Ccl21a, Shank2, Dpep1, Gnai2, Maged2, Aoc1, Prps1, Atp11c, Gm13230, BC021891, D430041D05Rik, Acss1, Pard3b, Eps8, H2al3, Btg1c, Defb33, Sbk3,
Kitl, Tmsb4x, Scn4a, Rnf128, Trpc5os, Egr1, Elmo1, Dynlt3, Nfkbia, Asb14, Ca3, G6pdx, Ogt, Spin2-ps3, Gca, Cldn34d, Gm14625, Adamts5, Adamts1, GM14818, Mypn, Cdh18, Gm16404, Sec11a, Zcchc12, Ccdc28b,
Gm3127, Tbc1d8, Gm4994, Ddx3y, Slc9d1, Gpm6b, Ccnb3, Pdzd11, Ubl4a, Morf4l2, Gm9, Gm14725, Sesn1, Spmip11, Gm20736, Ints6l, Cp, Or51a39, Pam16l, Actrt1, Gm20825, Zfp534, Klhl23, Rex2, Gm14367,
Ppp1r2-ps1, Rgs2, H2al1e, Gm2098, Serinc1, Zfp185, Kcnab2, Haus7, Etv1, Gnas, Gm381, AU015836, Wfdc10, Clca4c-ps, Serping1, Efhc2, Spin2-ps4, Fbl-ps2, Map4k4, Tsx, Aoc3, Zfpm2, Gm21758, Serpina5, Fbxo21,
Mtus2, Cpe, Drd4, Cstf2, Atp13a5, Gm12251, Mr1, St8sia2, Etd, Dlx5, Tgm2, Mro, Adtrp, Pwwp3b, Lsr, Pdlim1, Gstm6, Gata1, Enpp2, Gsn, Cdkn1b, Tceal8, Gja1, Atp8b4, Lamc3,
GM13225, Rbmx, Tmem65, Atp1a2, Cav1, Rpl36a, Inhbb, Tnfsf12, 4931400O07Rik, Lipa, Dcn, Magea4, Tgif2lx1, Tmem114, Axl, Gm6104, Rpl9-ps6, Sgce, Cntnap3, Ubqln2, Cited2, Ifnar2, Mmd2, 4921508M14Rik, Upk3bl,
Fxyd3, Ott, Slc22a29, Gm3239, Arhgef6, Sult2a4, Phf8, Gatm, Unc13c, Pcdhb3, Reps2, Avpr1a, Prr29, Ube2dnl1, Fzd7, Serpinb6d, Lmo4, Dmkn, Rpl19-ps11, Cyp2e1, Abcb11, Tnk1, Gm15097, Slc24a2, Maged1,
Tmed6, Pramex1, 4921509O09Rik, Coch, Ttyh1, Zcchc13, Ube2q2l, Nrk, Zfp988, Ctag2, Sirpd, Inha, Disp3, Gpr153, 4930567H17Rik, Fgl2, Rbms2, Acta2, Tmem184a, Laptm4b, Clic1, Gm15229, Ldhb, Gprasp2, Hes2,
Slc8a1, Ctnna1, H2bc4, Plac9, BC048507, Pigr, Slxl1, Nps, Slc52a3, Sparcl1, Daam2, Cxcr4, 4930486L24Rik, Gm7876, Slc25a45, Rhox5, C1rb, Dtx4, Sncg, Hpcal1, Rp2, Rps4x, Gucy1a1, Zfhx4

Down-regulated or lower (250):
2310079G19Rik, 4930529C04Rik, 4933414I15Rik, 9930012K11Rik, Abcg8, Abhd11, Abi3, AC149090.1, Adam22, Adcy1, Adcy6, Agt, Aldoc, Ankrd33b, Anks4b, Ano9, Anp32b-ps1, Apob, Arfgef3, Arhgap39, Arhgap40, Arhgef39, Art1, Ash2l, AU018091,
AU021092, Aurkc, Bahcc1, BB287469, Bcas1, Blk, CAAA01093181.2, Casz1, Ccdc121rt3, Celsr2, Cfap44, Chst1, Cisd1, Cisd3, Cntnap5c, Col25a1, Col2a1, Crtam, Crybb3, Cyp11b1, Cyp3a57, D830030K20Rik, Ddt, Dennd4b, Dffa,
Dnal4, Dock6, Drc11, Dynlt1-ps1, Egr4, Eif1ad17, Emx2, Erp27, Fam216b, Fbln2, Fcer2a, Fcmr, Ffar1, Fgf10, Fmnl1, Fv1, Gal, Galnt10, Galnt17, Gata2, Gbp8, Gdf11, Gje1, Gm11231, Gm12183,
Gm13142, Gm13356, Gm13452, Gm13477, Gm15645, Gm15951, Gm16166, Gm16204, Gm16485, Gm17223, Gm17952, Gm18210, Gm19202, Gm20519, Gm20749, Gm21115, Gm21969, Gm2244, Gm26746, Gm28677, Gm3077, Gm3091, Gm31511, Gm32381, Gm3278,
Gm3321, Gm3404, Gm37601, Gm43103, GM43518, Gm5898, Gm6257, Gm6264, Gm6902, Gm7324, Gm7451, Gm7489, Gm8652, Gm8706, Gm8935, Gm9881, Gpr162, Gpr85, Grap2, Grep1, Grhl3, Hc, Hcrt, Hspb7, Il7r,
Incenp, Inpp5d, Irx6, Itga1, Jph2, Kcna7, Kcnc1, Kcng1, Kcnj9, Kif4-ps, Kif6, Klhdc1, Krt8, Krtap28-13, Krtap3-2, Lamc2, Lck, Ldlrad4, Lefty2, Lrit1, Lrrc78, Lxn, Ly75, Lyset, Macroh2a3,
Mall, Map3k13, Map4k1, Mcub, Mib1, Miip, Mpp4, Nat8f6, Nlrp5, Npas4, Npy6r, Ntf3, Nxph2, Obox4-ps24, Or13n4, Or2y1g, Or4k77, Or4p4b, Otoa, P4ha3, Palm3, Pcdha11, Pcdha6, Pcid2, Per2,
Perm1, Pgbd1, Phactr3, Phf13, Phf24, Phox2a, Plekhd1, Plxna2, Pou2f2, Prim2, Prkn, Proz, Prss40, Prss47, Ptprs, Rab43, Rccd1, Rgs7, Rims3, Rnf112, Rpl37, Samd14, Satb2, Scn8a, Sdf2,
Sdk2, Selenbp2, Sfta2, Sh2d3c, Slamf7, Slc23a1, Slc34a3, Slc5a2, Slc5a9, Slc7a9, Slirp, Smad1, Sp110, Stam, Sv2c, Sycp1-ps1, Tas1r1, Tead3, Timd2, Tmem106a, Tmem156, Tmem91, Tmem98, Tnfaip2, Trim2,
Trim54, Trp73, Trpv1, Tspoap1, Tub, Tusc2, Ush2a, Vamp3, Vmn2r111, Vmn2r30, Vwc2l, Wdr12, Wdr17, Zbtb48, Zfp317, Zfp661, Zfp783, Zfp873, Zfp93, Zfp933, Zfp979, Zfp982, Zfp986, Zfp998, Znf41-ps
